Gene list: LY-294002-501
Species: Homo sapiens
Database: Harmonizome dataset CMAP Signatures of Differentially Expressed Genes for Small Molecules
Set type: small molecule perturbation
Association: gene-small molecule associations by differential expression of gene following small molecule perturbation
Measurement: gene expression by microarray

Increased expression (98):
ADGRG1, APOL3, APP, ARVCF, AVL9, BCL2L14, BICD1, BMP7, BRCC3, BTBD2, CADM3, CASP10, CCN1, CCNG2, CCPG1, CEACAM21, CHD3, CHMP1B, CIDEC, CLCF1, CLDN15, COQ8A, CROT, CUX1, CYTH2,
DCP1A, DPF2, DSG3, EMC1, ENOSF1, ERCC8, FAM234B, FBXL2, FGFR1, FLNC, FOXD1, FRAT1, FRS3, FUT2, GNA11, GPR4, GSTZ1, H2AC6, HLA-DRA, HOXB5, HPSE, HTR1B, IDH3G, IL15RA, ING4,
ISYNA1, KCNC4, KIFC1, KLHL21, KLHL24, KRT2, KYNU, LINC00339, LY6G6C, MAP2K5, MBOAT7, MOB3B, MPPE1, MST1L, N4BP2L2, NAB2, NADK, NCR2, NIPAL2, NKTR, NPR2, PARG, PBXIP1, PIK3IP1, PLEKHF1,
PRDX2, PRSS3, PSMB2, PTGDS, PTGS1, RBKS, RGS11, RIMS2, RPS2, SH3GL3, SOAT1, SORBS2, SSH3, STK25, TNK2, UBE4B, UBOX5, UCHL1, WAS, WDR1, ZFR, ZNF224, ZNF287

Decreased expression (100):
- PHLDA2 (pleckstrin homology like domain family A member 2)
- AOPEP (aminopeptidase O (putative))
- CREB5 (cAMP responsive element binding protein 5)
- IFNAR1 (interferon alpha and beta receptor subunit 1)
- KIF20B (kinesin family member 20B)
- ZIM2 (zinc finger imprinted 2)
- BHMT (betaine--homocysteine S-methyltransferase)
- HELLS (helicase, lymphoid specific)
- MYO9A (myosin IXA)
- PCOTH (prostate and testis expressed opposite C1QTNF9B and MIPEP)
- LHX6 (LIM homeobox 6)
- PRDM11 (PR/SET domain 11)
- PDE7B (phosphodiesterase 7B)
- FANCG (FA complementation group G)
- BDH1 (3-hydroxybutyrate dehydrogenase 1)
- TMEM59L (transmembrane protein 59 like)
- GNRH2 (gonadotropin releasing hormone 2)
- UCK2 (uridine-cytidine kinase 2)
- BMP15 (bone morphogenetic protein 15)
- SLC6A3 (solute carrier family 6 member 3)
- DNASE1L2 (deoxyribonuclease 1 like 2)
- DRP2 (dystrophin related protein 2)
- CDCA8 (cell division cycle associated 8)
- RASIP1 (Ras interacting protein 1)
- ADAMTS1 (ADAM metallopeptidase with thrombospondin type 1 motif 1)
- GNB1L (G protein subunit beta 1 like)
- ORC1 (origin recognition complex subunit 1)
- DPP3 (dipeptidyl peptidase 3)
- LGALS13 (galectin 13)
- PAK1IP1 (PAK1 interacting protein 1)
- LINC00474 (long independently transcribed non-coding RNA 474)
- PLA2G10 (phospholipase A2 group X)
- TMEM176A (transmembrane protein 176A)
- PLK1 (polo like kinase 1)
- CD53 (CD53 molecule)
- XRCC1 (X-ray repair cross complementing 1)
- NOL6 (nucleolar protein 6)
- MMP27 (matrix metallopeptidase 27)
- GPN1 (GPN-loop GTPase 1)
- RAB3D (RAB3D, member RAS oncogene family)
- KIR2DS1 (killer cell immunoglobulin like receptor, two Ig domains and short cytoplasmic tail 1)
- CWF19L1 (CWF19 like cell cycle control factor 1)
- DGCR11 (DiGeorge syndrome critical region gene 11)
- TAS2R14 (taste 2 receptor member 14)
- MAPK3 (mitogen-activated protein kinase 3)
- RPL39L (ribosomal protein L39 like)
- TMPRSS6 (transmembrane serine protease 6)
- DAGLA (diacylglycerol lipase alpha)
- RNF39 (ring finger protein 39)
- TAF5L (TATA-box binding protein associated factor 5 like)
- RLN1 (relaxin 1)
- SNIP1 (Smad nuclear interacting protein 1)
- EXOSC9 (exosome component 9)
- MMP12 (matrix metallopeptidase 12)
- UGT8 (UDP glycosyltransferase 8)
- SPP2 (secreted phosphoprotein 2)
- DGKG (diacylglycerol kinase gamma)
- CTNNBIP1 (catenin beta interacting protein 1)
- GDF10 (growth differentiation factor 10)
- G0S2 (G0/G1 switch 2)
- TIMM50 (translocase of inner mitochondrial membrane 50)
- RGR (retinal G protein coupled receptor)
- SPMAP2 (sperm microtubule associated protein 2)
- GPATCH1 (G-patch domain containing 1)
- LY6G6D (lymphocyte antigen 6 family member G6D)
- MIR600HG (MIR600 host gene)
- CCL16 (C-C motif chemokine ligand 16)
- GABRQ (gamma-aminobutyric acid type A receptor subunit theta)
- PRODH2 (proline dehydrogenase 2)
- NCAPH (non-SMC condensin I complex subunit H)
- ASRGL1 (asparaginase and isoaspartyl peptidase 1)
- IGFALS (insulin like growth factor binding protein acid labile subunit)
- MTERF4 (mitochondrial transcription termination factor 4)
- NDOR1 (NADPH dependent diflavin oxidoreductase 1)
- PRDM13 (PR/SET domain 13)
- SURF2 (surfeit 2)
- POLR3F (RNA polymerase III subunit F)
- PPP1R9A (protein phosphatase 1 regulatory subunit 9A)
- TMEM158 (transmembrane protein 158)
- EN1 (engrailed homeobox 1)
- HAS2 (hyaluronan synthase 2)
- MAP3K14 (mitogen-activated protein kinase kinase kinase 14)
- DCLRE1A (DNA cross-link repair 1A)
- MINDY3 (MINDY lysine 48 deubiquitinase 3)
- POMT2 (protein O-mannosyltransferase 2)
- PAQR4 (progestin and adipoQ receptor family member 4)
- MT1H (metallothionein 1H)
- TGM5 (transglutaminase 5)
- STAB2 (stabilin 2)
- PKMYT1 (protein kinase, membrane associated tyrosine/threonine 1)
- MECR (mitochondrial trans-2-enoyl-CoA reductase)
- BRIX1 (biogenesis of ribosomes BRX1)
- URB2 (URB2 ribosome biogenesis homolog)
- LIF (LIF interleukin 6 family cytokine)
- CD27 (CD27 molecule)
- CCL19 (C-C motif chemokine ligand 19)
- DFFB (DNA fragmentation factor subunit beta)
- ADRA2C (adrenoceptor alpha 2C)
- NAA15 (N-alpha-acetyltransferase 15, NatA auxiliary subunit)
- HHLA1 (HHLA1 neighbor of OC90)
